Organism: Homo sapiens
Source: Harmonizome dataset LINCS L1000 CMAP CRISPR Knockout Consensus Signatures
Set type: gene perturbation
Association: gene-gene associations by differential expression of gene A following perturbation of gene B
Measurement: gene expression by L1000 assay

Increased expression (249):
CASP2 CEACAM6 LTF S100A9 S100A8 KRT7 EIF2S3 FABP4 AKR1C2 TNFSF10 TCN1 ADM AKR1B10 MAGEA3 KRT17 EGR1 S100P TACSTD2 CXCL8 MET SPRR3 ANXA1 ACSL1 S100A2 MKNK2
AKR1B1 MVP AQP3 TGFBI IFI44L SLPI TRIM16 FOXO1 AIM2 IFRD2 PSCA ASAP1 KRT13 GABRE SEMA3C PPL PERP HSPB8 LAMB3 TNC HNRNPL TNNC1 ALOX5 FABP5 DST
GSTP1 PLCB4 AKR1C1 CSRP2 CDKN1A GOLGA8A S100A12 ACAA1 TNFAIP2 HEATR1 XAF1 TGFA NRCAM SGK1 KRT6A SPRR1B AKR1C3 AUTS2 HSPA1A CRK IFI6 RBMS1 CRYAB CSTA G0S2
HMOX1 MX1 VCAN TBC1D4 RND3 FNDC3B PAM DKK1 IL1RN CUL1 CYBB IKBKE LIMCH1 GNAS TRIM22 PFKFB3 PIP ARHGEF12 FHOD3 HSPG2 AHNAK2 DNMT3A EIF5A PRSS23 ZMAT3
GBP2 ANXA10 COL15A1 TMEM45A HLA-B KCNJ15 ZNF281 RABEP2 ASPH TP63 STAT1 KRT14 GPI CD40 PLAUR SLC31A2 CAV1 CDC42SE1 CAPN3 TRIM29 CUX1 PTPRM ALDH1A1 AZGP1 OPHN1
AOPEP MBOAT7 GALNT7 JAK1 MTA1 PHF11 BAG1 KLF6 FHL2 LYST SLC2A1 PMP22 SIRPA NUTF2 TATDN2 UPK1B ABCC3 TGM2 ACTN4 CRISP3 MYBPC1 CAV2 HACD1 S100A11 TNFAIP6
PKD1P1 MAN2A1 IL7R LYPD3 LY6D SRSF5 KYNU TPM2 ELANE IL32 MFAP5 LAMC2 MSRB2 CDA MAGEA12 NPIPA1 ANXA2P2 SCPEP1 UBE2G2 LOXL2 IL1B SPRR1A SERPINB5 ANXA3 GSTK1
GUSBP3 ABCA1 IMPDH1 MAF DUSP4 F5 IRS2 ZFAND5 MCM2 OAS1 YBX3 GYS1 TIMP3 EIF6 PLOD2 GCNT3 PLSCR3 ITPR3 SPRR2B MIR22HG OAS2 SCD5 KRT5 TRIP6 PGD
LBH RALB LAMA3 SNRNP70 CTSS CD14 ITGA6 COG7 APOBEC3A ZDHHC6 COMT VWA8 PCSK5 TSPAN8 GALNT12 SORBS2 FBN2 IGFBP6 IGF2R C1S ACADVL STX4 BST2 TLR2 DHRS3
FHL1 CHST3 IL17RA PLPP2 RASA4 SERPINB3 BUD23 TMEM43 LAMB1 CST1 CTSB STATH FCGR3B IFIT3 TPD52L1 CLTB EFEMP2 PPFIBP2 RRAGD CFD RUNX1T1 GPR87 HPGD ZNF430

Decreased expression (250):
ACAT2, AKR7A2, WT1, CLCA1, PCSK1, DNAJC12, SCG5, REG3A, JCHAIN, AKR7A3, REG1A, RNASE1, TMEM176B, UGT2B17, MSLN, SCN3A, POLG2, ARID4A, PEG3, REG1B, DLK1, SST, ASCL1, MT1E, MT1F,
MAP7, RPS4Y1, FABP1, CTNND1, TM9SF3, ENPP1, TMEM176A, PCK1, DEFA5, ADAMDEC1, GATA6, SPON1, ENC1, RPA3, GCG, LRRC17, CCDC47, SAMSN1, POLE2, TEX30, DNAJB1, BEX1, GUCY1B1, ESR1, AMDHD2,
SI, DEFA6, ARMCX2, TMEM106C, GREB1, PLA2G2A, RLN2, APOC2, VRK1, SPINK4, PID1, HMGB2, CD9, LSM2, MT1G, PLGRKT, DEGS1, MLF1, MUC2, PCSK1N, ZG16, CSRP1, DCK, ACSM3, ADGRG6,
ECI2, ASRGL1, FST, C2, TSPAN12, TXNDC9, ADK, TCEAL9, PBK, EAF2, A2M, EPHB2, TCEAL1, COMMD8, NSL1, GAL, CASP10, CTH, MOCS2, VNN1, SLC25A14, KLK5, SRGN, RGS5, CPE,
DYRK4, LCN2, ICAM2, RTN1, NVL, KRAS, NAT2, PRKACB, CRY1, TCF21, WASHC3, RNASE6, DCXR, PAGE4, PPP3CB, PAK1IP1, VTCN1, TSNAX, SEC23A, TMOD1, SPARCL1, MT1H, NDC80, G3BP1, DMBT1,
RAB33A, SMS, HMMR, CHGA, ITGB3BP, TMEM14A, PCP4, MATN2, CDKN2C, NSG1, ZCCHC10, APOM, VDAC3, NPTX2, RCN2, TMEM38B, ADIRF, CEP15, C1D, FCGBP, EFHD1, SPAG16, TRAPPC3, IGFBP1, CEP57,
ISOC1, SLC15A2, CDC42EP3, ARHGAP29, SYBU, IDH2, HAT1, GPM6A, THAP12, BARD1, RNF138, AOC1, MT1HL1, RPS5, TMEM14B, NPY, MTERF3, CYBRD1, FXYD6, RNF167, TMEM254, ZFAND1, SPTSSA, BIRC5, STXBP3,
RNF43, EHF, RAD23B, FRZB, GINS1, NMU, MTCH2, OSBPL8, COPS4, NDUFB5, JADE3, QPRT, CLDN3, PITPNC1, ARMCX5, SV2A, RLIG1, CXCL3, DNASE1L3, CD8A, NUDT6, PIPOX, ELOVL6, MRPS16, LSM6,
PRKAR1A, PDLIM3, SLC7A8, C1orf54, SSX2IP, TENT5C, GEM, PRUNE2, TMEM106B, GNPTAB, ITM2C, MRPL35, ERLIN2, DIRAS3, VCAM1, ORC5, LAMP5, PDGFRA, ARHGEF9, PLEKHF2, GALNT1, PTN, PCCA, PEX11A, C17orf75,
KCND3, HADHA, LDOC1, CCNF, CEP70, PRIM1, COL9A2, SIGIRR, SGMS1, EIF4E, CENPU, SUV39H1, PBLD, SNX10, FECH, SDHAF3, CDH1, SGPP1, DEK, ZDHHC4, LYRM1, PHTF2, LY6H, NHS, SLC27A5

Gene list: UNC5C
unc-5 homolog C (C. elegans). This gene product belongs to the UNC-5 family of netrin receptors. Netrins are secreted proteins that direct axon extension and cell migration during neural development. They are bifunctional proteins that act as attractants for some cell types and as repellents for others, and these opposite actions are thought to be mediated by two classes of receptors. The UNC-5 family of receptors mediate the repellent response to netrin; they are transmembrane proteins containing 2 immunoglobulin (Ig)-like domains and 2 type I thrombospondin motifs in the extracellular region. [provided by RefSeq, Jul 2008] (NCBI Entrez Gene Database, 8633)
Link: https://ncbi.nlm.nih.gov/gene/8633
